Organism: Mus musculus
Source: Enrichr library RNAseq Automatic GEO Signatures Mouse
Set type: genes differentially expressed between conditions of a GEO RNA-seq study

Up-regulated or higher (250):
6030468B19Rik, Aass, Abcb10, Abcb4, Abcb7, Abcg2, Acaca, Acss1, Add2, Adrb2, Alas2, Alcam, Ampd3, Ank1, Anln, Apol8, Arl4a, Art4, Aspm, Asrgl1, Atad5, Atp11c, Atp8a1, Azin1, Bco1,
Blvrb, Bmp2k, Brca2, Ccdc18, Ccdc92b, Ccna2, Ccnb2, Cd24a, Cdkn3, Cenpe, Cenpf, Cenpk, Cep152, Cep76, Chac2, Chek2, Cip2a, Cldn13, Colec10, Cop1, Coro1a, Cpox, Cracd, Creb5, Ctse,
Dck, Dcun1d1, Dek, Dennd2c, Depdc1a, Depdc1b, Dhrs11, Diaph3, Dlgap5, Dmtn, Dnaja4, Dnajb4, Dock2, Dyrk3, E2f2, Ect2, Ehbp1l1, Ell2, Epb42, Epor, Ermap, Esco2, F13a1, Fam111a, Fam241a,
Fbxo30, Fbxo7, Fech, Fn3k, Fn3krp, Fras1, G2e3, Gata1, Gdf2, Gfi1b, Gm10177, Gm12102, Gm14862, Gm21769, Gpr155, Gpsm2, Gpx1, Gypa, Gypc, H1f2, H1f4, H2-T24, H2ac10, H2ac11, H2ac13,
H2ac15, H2bc3, H3c15, H3c2, H3c7, H3f3a, H4c4, Hace1, Haus8, Hbb-bs, Hbb-bt, Hebp1, Hemgn, Herc1, Hmbs, Hpgd, Ifrd2, Ipcef1, Itga4, Itga8, Kcnn4, Kdm7a, Kel, Kif11, Kif14,
Kif18a, Klf1, Klhl23, Knl1, Lcorl, Lmo2, Lrpprc, Lyl1, Lyve1, Macir, Marchf2, Marchf3, Mbnl1, Hgf, Mfsd2b, Mindy2, Mis18bp1, Mki67, Mllt3, Mmd2, Mns1, Mthfd1, Mtrnr2l7, Mylk3, Nadk2,
Naip2, Narf, Ncapd2, Ncapg, Ncapg2, Ncoa4, Ncoa4-ps, Nfe2, Nnt, Nt5c3, Nuf2, Nusap1, Nxpe2, Ogfrl1, Otub2, Pals2, Parpbp, Pkhd1l1, Plag1, Plek2, Pnliprp1, Pnpo, Pola1, Polq, Ppbp,
Prc1, Prdx2, Prdx3, Prkca, Psat1, Rab3il1, Rab8b, Rabgap1l, Reln, Rhag, Rhd, Rhobtb3, Rlig1, Rpl10-ps3, Rpl31-ps8, Rps18-ps3, Rps26-ps1, Samsn1, Sass6, Sla, Sertm1, Sgo1, Shmt1, Slc14a1, Slc25a37,
Slc26a1, Slc30a10, Slc41a3, Slc43a1, Slc4a1, Slc66a2, Smc2, Smim1, Snca, Sp4, Spag5, Spc25, Spire1, Spta1, Sptb, Ssbp2, Stag2, Steap2, Stom, Svip, Tal1, Tarbp1, Tcf19, Tent5c, Tfdp2,
Tfr2, Tlcd4, Tmcc2, Tmod1, Tnfrsf14, Top2a, Trak2, Trim10, Tspan33, Tspan8, Tspo2, Tuba4a, Tyms, Ubac1, Urod, Uros, Vav1, Vps13a, Blm, Vrk2, Wdr76, Yod1, Zeb2, Zfp367, Zfp800

Down-regulated or lower (250):
Exoc3l4, Rflna, Hspb1, Ppp1r3f, Gm17067, Mvp, Cited2, Abhd6, Map1b, Uaca, Prl2a1, Sema3e, Ripply1, Tfpi, Magel2, Slc4a2, Sfmbt2, Plvap, Tubb4a, Ddr1, Lipg, Arl4c, Tinagl1, Irs3, B4galt4,
Jup, Dlgap4, Gm14017, Zbtb10, Amot, Pex5l, AU015836, Ldhb, Creb3, Tgm2, Vgll1, Fmnl3, Slc6a14, Esrp1, Stard8, Inppl1, Lima1, Rhox6, Fabp3, Zfp185, Hcn2, Acvr2b, Bclaf3, S1pr2, Snx9,
Tm9sf5, Prph, Sack1g, Las1l, Rpl23a-ps3, Spint1, Irx4, Sct, Xlr5b, Gkn2, Gm6863, Prl2c2, Zfp36l3, Slc27a3, Gm6325, Trap1a, Pdlim1, Mapre2, Clip2, Slc30a4, Prr5l, Syngr1, Tspan9, Ppp2r2c, Gm4875,
Slc6a2, Fnd3c2, Magea9, Krt7, Syna, Serpinb9g, Ghrh, Srgap3, Dynll2, Maoa, Fam89a, Stra6, Rflnb, Gm7809, Kremen1, Pdgfb, Slc13a4, Mgat5, Palm, Dlg5, Tmc5, Prr5, Kctd17, Msx2, Kcnh6,
Rtn1, Gata2, Cts6, Myom3, Klk6, Sema3g, Cds1, Tns4, Slc9a6, Lzts2, Magec2, Dmrtc1b, Septin4, Plekhh1, Gm27179, Serpinb9b, Sipa1l2, Pde10a, Caskin1, Mycbpap, Mmp28, Wwtr1, Pramel13, Ap1m2, Ankrd45,
Cd63, Bmyc, Snai1, Pou2f3, Pard6b, Procr, Mfsd2a, Slc52a3, Rasal1, Muc1, Xlr4b, Vtcn1, Jag2, Cpeb1, Trpv2, Arhgap8, Fblim1, Slc2a12, Tnfrsf9, Klf8, Myo1c, Sin3b, Parm1, Bmper, Fthl17a,
Cldn4, Fam78b, Trim6, Cbx7, Ntn1, Afap1l2, Nectin2, Serpinb9c, Slc35f2, Metrnl, Ovol2, Map7d1, Abcd4, Tagln2, Csnk1e, Sparc, Serpinb9, Slco4a1, Igdcc3, Crim1, 1700025G04Rik, Serpinb9e, Unc5b, Meox2, Krt19,
Afap1l1, Tead4, Serpinb9f, Thbd, Ankrd35, Synb, Dmrtc1a, Bicdl1, Septin5, Sh3tc1, Fam236f, Nkain1, Ctsr, Scamp5, Elf3, Tdrp, Gm10241, Adamts4, Serpinb9d, Rhox12, Lamb1, Rhox9, Slc5a5, Prl7d1, Sema3f,
Tmem100, Otop1, Itga3, Amotl2, Hoxa13, Phf13, Dlx3, Shisa5, Hic2, Plcd3, Efr3b, Ralgds, Abcb1a, Aoc1l2, Rpl15-ps3, Krt8-ps, Slc30a2, Gjb3, Gm15427, Slc9a2, Tfeb, Mrps6, Chrdl1, Adam15, Niban2,
Gm5133, Col4a2, Prl2b1, Atp11a, Hs3st1, Gpc1, Adam19, Sgk2, Stx3, Dmrtc1c2, Kank3, Abcb1b, Trpm6, Fbxo27, Slc6a8, Nup62cl, Serpinb9h, Esx1, Smurf1, C2cd2, Fgfr1, Xlr5a, Crtap, Epn3, Itpk1

Gene set: Mapping Allelome Tissue-Specific Allelic GSE75957 25
Study: GSE75957
